Cell-essential genes in vitro in CT26
Mus musculus, BioGRID ORCS

Hit genes are depleted upon KO in CT26 cells grown in vitro

Cells: CT26 (Colonic Cancer Cell Line)
Setup: Timecourse, 10 Doublings
Phenotype: cell proliferation
Library: Mouse druggable genome (Elledge, 2021) (CRISPRn, knockout, Cas9)
Format: Pool, negative selection
Genes scored: 7253
Analysis: MaGeCK
Hit criterion: Score.4 (FDR) < 0.1
Study: Martin TD (2021), PMID 34529489

Hits (43):
- Ahcy (S-adenosylhomocysteine hydrolase): Rank 1
- Rad51d (RAD51 paralog D): Rank 2
- Sepsecs (Sep (O-phosphoserine) tRNA:Sec (selenocysteine) tRNA synthase): Rank 3
- Trmu (tRNA 5-methylaminomethyl-2-thiouridylate methyltransferase): Rank 11
- Hsd17b10 (hydroxysteroid (17-beta) dehydrogenase 10): Rank 26
- Prune1 (prune exopolyphosphatase): Rank 34
- Mthfd1 (methylenetetrahydrofolate dehydrogenase (NADP+ dependent), methenyltetrahydrofolate cyclohydrolase, formyltetrahydrofolate synthase): Rank 38
- Pgs1 (phosphatidylglycerophosphate synthase 1): Rank 40
- Tomm40 (translocase of outer mitochondrial membrane 40): Rank 57
- Ears2 (glutamyl-tRNA synthetase 2, mitochondrial): Rank 64
- Nsmce1 (NSE1 homolog, SMC5-SMC6 complex component): Rank 69
- Ggps1 (geranylgeranyl diphosphate synthase 1): Rank 70
- Ppp4c (protein phosphatase 4, catalytic subunit): Rank 72
- Gapdh (glyceraldehyde-3-phosphate dehydrogenase): Rank 86
- Eif3j2 (eukaryotic translation initiation factor 3, subunit J2): Rank 90
- Eif3j1 (eukaryotic translation initiation factor 3, subunit J1): Rank 98
- Ppcs (phosphopantothenoylcysteine synthetase): Rank 162
- Top3a (topoisomerase (DNA) III alpha): Rank 215
- Ppa1 (pyrophosphatase (inorganic) 1): Rank 449
- Prkcsh (protein kinase C substrate 80K-H): Rank 668
- Nid1 (nidogen 1): Rank 930
- Amd1 (S-adenosylmethionine decarboxylase 1): Rank 994
- Amd2 (S-adenosylmethionine decarboxylase 2): Rank 1.01e+03
- Sap18 (Sin3A-associated polypeptide 18): Rank 1.02e+03
- Lig3 (ligase III, DNA, ATP-dependent): Rank 1.18e+03
- Sap18b (Sin3A-associated polypeptide 18B): Rank 1.31e+03
- Prss2 (serine protease 2): Rank 2.91e+03
- Il22b (interleukin 22B): Rank 3.34e+03
- Nudt10 (nudix hydrolase 10): Rank 3.57e+03
- Gsta1 (glutathione S-transferase, alpha 1 (Ya)): Rank 3.62e+03
- Nudt11 (nudix hydrolase 11): Rank 3.71e+03
- Hmga1b (high mobility group AT-hook 1B): Rank 3.94e+03
- Il11ra3 (interleukin 11 receptor subunit alpha 3): Rank 4.92e+03
- Il22 (interleukin 22): Rank 4.21e+03
- Hmga1 (high mobility group AT-hook 1): Rank 4.48e+03
- Il11ra2 (interleukin 11 receptor subunit alpha 2): Rank 4.52e+03
- Rnaset2a (ribonuclease T2A): Rank 4.58e+03
- Bglap (bone gamma carboxyglutamate protein): Rank 5.26e+03
- Rnaset2b (ribonuclease T2B): Rank 5.32e+03
- Bglap2 (bone gamma-carboxyglutamate protein 2): Rank 5.72e+03
- Hbb-bt (hemoglobin, beta adult t chain): Rank 6.6e+03
- Hba-a2 (hemoglobin alpha, adult chain 2): Rank 7.01e+03
- Hba-a1 (hemoglobin alpha, adult chain 1): Rank 7.09e+03
